LBH-589
Homo sapiens, Enrichr library LINCS L1000 Chem Pert Consensus Sigs

Set type: genes differentially expressed after treatment with a drug or compound
Resource: https://maayanlab.cloud/sigcom-lincs/#/Download

Up-regulated or higher (247):
SLC37A4, SGPP1, CTR9, MLEC, RPS6KA1, FAM107A, MT1HL1, FOSB, HSD11B1, MNAT1, JUNB, S100B, NECAP2, ARFIP2, TNFSF10, ACAD8, MID1, GRN, HERC5, NEDD8, TSPAN13, SIX1, PRPF4, DNAJB1, BLVRB,
ATP1B1, TECR, PLA2G15, MICB, APOD, SYNM, L1CAM, ARHGAP29, PNPLA2, IER3, POP5, SNX11, CCK, TOR1B, SEMA3A, PTGDS, DHDDS, CD164, HSPA2, TMEM50B, UBQLN2, ASPH, MAGEA12, SCPEP1, PNP,
CALR, MT1E, GPN3, GMDS, FUCA1, ABCF3, PRPF18, LIPA, AMDHD2, IDI1, IL11RA, TESK2, STX1A, WIPI1, GNA11, SMARCD2, TSPAN4, COG2, GRHPR, PDCD6, CHCHD7, SLC17A7, SLC46A3, HBD, DSE,
PLGRKT, ITM2A, SPTAN1, RAD9A, TKTL1, ATG2A, EIF4A3, CFH, ALDH4A1, SMYD3, DIPK1A, INSIG1, CCND3, ATP6V1D, ACO1, AQP1, CYB5R1, MT1H, SORBS1, POLG2, PDE6D, G0S2, PCSK5, TFRC, SRPX,
RPA1, LRRN3, PCOLCE2, IDH3A, NPY, SRGN, YKT6, GOT1, RAB11FIP1, PLAT, NR3C2, TRAPPC4, LGMN, NOSIP, MT1X, LTBP4, OAT, LIMA1, PRKD3, DDX10, MKNK1, PEX3, NHERF1, CYTL1, CHMP5,
PRKCZ, EPHX1, TUBA4A, RER1, SERPINB9, MDH1, CANT1, GMCL1, FBLN5, HLA-A, C1QB, ACSL3, SGCE, CALCOCO2, TMEM41B, NR4A2, SKP1, ETV1, AVPI1, ST3GAL5, SMC1A, TPM2, FGFR1, PKM, LGALS3,
GABARAPL2, GLRX, FADS3, GPD1L, HSPA1A, PCK1, PCMT1, SETD3, AKAP12, EML3, NME7, VAMP3, SLC31A1, ABHD3, MT1G, DHRS2, IFI6, CHKA, CDKN1C, SPTBN1, IL11, NQO2, PCDH9, ITGA3, NDUFB6,
MAGEA6, SAR1B, ACOT7, HSDL2, HMG20B, GOLGA7, TOB1, EZR, STK17A, TIMP4, ABCA7, PURA, STXBP1, CFD, TAX1BP1, HBB, CETN3, LIMCH1, MT2A, MYCBP, DHRS11, NAT1, FBXO2, AAMDC, NLRP2,
CHI3L1, STX7, NEU1, SH3GLB2, MICALL2, ASMTL, CPD, SOX9, MAP1A, WFS1, SLC14A1, TUBB4A, FKBP1B, METRN, MAGEA3, MYBPC1, TMEM14B, CHCHD2, ZNF331, GPX3, COBL, TMCO1, SLC25A4, IFIT1, CA2,
GCA, TIMP3, SERPINE1, HPCAL1, AK1, MAPK13, MAGEB2, ABCG1, MAGEA1, ATP1A2, CREG1, PLA2G2A, SRP54, DMD, BLVRA, DCTN3, WLS, PSMD13, SNAP23, GCDH, TEX2, CTH

Down-regulated or lower (249):
NKG7, ZC3H4, BAZ1A, CFI, KLHDC2, TPM1, GLUL, TSPAN6, MED13L, CXCL8, FXYD3, GZMB, KEAP1, TP53, RAB31, GAS2, ANP32B, LAMC1, FBXW4, ARHGEF2, PATZ1, MAP4K4, MTA1, STC2, SMARCA4,
SALL1, MMP9, BEX1, CD69, TLK1, CTBP1, USP22, SINHCAF, BASP1, TPBG, LPGAT1, PTPRZ1, NME4, FAP, KLK10, ABCC1, CYTIP, S100A10, PHGDH, SQLE, HGSNAT, KRT13, DLG5, MZT2A, VLDLR,
RREB1, ANXA4, NBN, SLC7A11, JMJD1C, CDK2AP1, BTG1, GSTO1, ODC1, ZNF532, PTGER3, NFKBIA, ZNF512B, NRIP1, SERPINA1, SPRR1A, NUCKS1, CALB1, PLK1, SCUBE2, COL18A1, ZBTB38, SERPINH1, VPS28, CEACAM6,
HOPX, SPART, LIN28A, LST1, ITGB5, SPRR1B, SLC39A8, PAK1, MCM5, NREP, TP53I3, CST1, ZNF146, MAFB, HMGB2, SPAG7, ID4, PLXNB2, IFI16, INAVA, LARP1, WSB2, ANXA1, PBX3, GSAP,
SORD, DCLK1, CA12, KRT19, PTGIS, WEE1, NUP50, YWHAH, ZHX2, UBE2E1, PON2, PSD3, HDGFL3, XBP1, LOX, RCN1, SFRP1, BEX3, KAT6B, MLLT11, AMMECR1, MYCN, THY1, THBS1, CCNB2,
PDZD8, CDK4, EPCAM, RGS5, VCAN, CD93, F12, USP7, RIPK2, DIAPH2, MICALL1, KCTD15, NTS, KDM5D, FOXM1, KRT6A, LXN, SOX17, MEIS1, NIT2, HOXB2, CYP26A1, COCH, COL5A2, MDK,
LRRC41, BRD1, PCSK6, VWF, CLEC2B, CAPN2, DENND1A, ALCAM, ID1, NUP62, S100P, CEBPG, BCL11A, GATAD1, SMAGP, ZIC1, PRR7, PLXNC1, GUCY1A1, CDKN1B, VGLL4, FOSL1, STAT6, GREB1, SEL1L3,
CLEC11A, UBE2C, NSMAF, GPX2, SENP6, S100A12, WDR82, CD200, DUSP4, EIF1AY, NETO2, IRAK1, ITGA4, TBC1D9, ECPAS, USP3, PI3, ISG20, DIO1, UBE2E3, GREM1, CLIC2, SERPINB2, DKK1, ESR1,
ZFP36L2, SCAND1, UFC1, DCTD, PGLS, EMP3, LY75, LMNB1, FGB, HDGF, PRSS23, MMP7, SCRN1, RAD23B, KRT5, PTX3, GSE1, PDIA3, NID1, ANK2, CDK5R1, ASPN, CCNA2, OBSL1, SLC16A1,
DPYSL3, POLI, PYCARD, SUV39H1, GABPB1, FLT3, ERBB2, GBE1, CREBBP, RASGRP1, S100A8, ADNP, RCBTB2, ALG13, ALDH3A1, FOXO1, NEFM, HPRT1, IDO1, PCBD1, RAB13, POLR2I, SULF1, MCTP1
